Perturbed factor: BMI1 (DataSet_03_395)
Organism: Homo sapiens
Source: KnockTF
Method: differential expression after knockdown or knockout of a transcription factor or cofactor; direction is not given

Most changed genes, in the source's order (500):
SNORD95 SNORD16 SNORD36A SNORA48 SNORA63 SNORA56 SNORD83B SNORA62 UGT1A8 MIR632 MIR641 UGT1A9 SNORD34 MIR943 SNX22 SNORD96A SNORA9 PALM2AKAP2 PGA5 SNORD2 SNORD27 SNORD36B OR2A42 PPP2R2B RSPH10B
GPR61 ANGPTL1 SNORD56 PAX4 GNG3 NPY1R SNORD12 CLDN4 RELN MAP1LC3A MIR21 HEATR4 SPINK4 GUCA2A AMIGO3 RP1L1 VAV1 TRPC7 PLD4 LPAR5 ADAMTS2 ZPLD1 SNORD26 ASB9P1 UPP2
CXCR1 SNORA36A TMEM45A PRRT4 HEPACAM2 KRTAP5-2 VASH1 MIR937 SNORD58C SNORD19 KCNH1 MIR3180-5 GBP1 MIR3621 SNORD105 OR51B4 KLK12 MIR1307 SUCNR1 CTRB1 OTUD7A MMRN2 MIR10A CACNA1H NEUROG3
MIR29A INSL4 KYNU HIC1 BTBD8 B3GNT6 SNORA19 PAX2 OR2A4 TFAP2C PGLYRP1 MYO7B SEC14L4 A1BG-AS1 CPA4 CSRNP3 UGT2A3 KLK15 TMPRSS11E DSCAML1 SLC38A11 KLHDC7B ISX IER2 POU5F1B
TAFA2 RMRP FBXW10B SPATA1 LGALS9C FAM186B RNU11 SLC16A2 PDXDC2P APOC3 LTB OR51E1 SLC6A18 FBXL2 COL8A1 UBD YWHAH-AS1 SYNPO2 PCDHA13 DOCK11 ACSBG1 ROBO2 CHAD CCIN TTPA
TNFRSF6B RAB40AL HBG2 SLC22A3 RGS7 TFF3 MIR3916 MATK KLRK1 BTBD17 KRT79 AMZ1 PDZD2 ALDH1L1 SNORD1A MSMB CCDC39 CD247 PSD2 H1-9P TBC1D10C ELAPOR2 CALML3 KRT78 PGA4
VWF DAAM2 EBLN2 SNORD110 MIR615 ACOT12 FAM107A P4HA3 ZACN CHRNE CHST4 ATOH8 CXCR3 BNIPL PPM1E MIR33B SERP2 DRP2 SGCE GPA33 CSNK1A1L SSTR3 FCRL3 RFX6 KRTAP3-2
MPPED1 CBFA2T3 NLRP9 FCHO1 CACNA2D3 GIP PKHD1 PPIAL4A DCHS1 ABHD1 FKBP1B MIOX GPRASP2 FAM25G ANKRD24 SNORD67 ZNF658B SLC43A3 NAPSB HRC C11orf91 GPRC5B PRICKLE1 TLR9 GP6
DNAJB7 CAPN14 SNORD7 PDE4C GPAT2 ANGPTL4 ANKRD30B LCP1 OSBPL6 GPR18 TUBB1 RGPD2 CYP2E1 ADCY10 GRID1 WNT2 SNORA20 HCG11 SIGLEC1 NMU LPAR6 MIR941-1 BSND NACAD RAPGEF4
SIX2 CALHM1 AKAP5 MIR1910 RASIP1 MIR1292 RNF112 WT1 PSORS1C2 SLFNL1 CCR5 GSTA1 SPINK2 VTRNA1-1 RASD2 TFF2 ANKRD33B LRRC34 COL21A1 RARB ATP8B5P PLXNC1 DNAJC28 REP15 DYDC2
TNFRSF19 MMP1 GPRASP3 PRF1 DCST2 CLEC3B SEMA4A ALOX5AP CYTH4 MIR1236 MAN1C1 MUC21 TMC3 SLC6A2 NKAIN4 IGFALS JAKMIP3 APOLD1 MIR933 BDNF ZMYND15 MDK MIR1225 CACNB2 XRCC4
C3P1 ECHDC3 SLC16A10 SMAD9 PRKACB TPI1P3 COL4A4 NFE2 CPNE5 HS3ST3B1 UGT2B10 KCNB1 GRM4 GPR20 SCARNA16 PRUNE2 SLC16A11 KRTAP1-1 IDI2-AS1 BCHE PLEKHG4B HCLS1 CHRNB4 CORT MIR568
GRIP2 KCTD19 PLAC8 TRIM46 MIR194-2 FRMPD2 GSTA2 NTN1 TOMM6 CCDC38 MIR564 BMS1P4 SNORA84 ERP27 POU2AF2 KCNMB1 RTP3 TMTC3 LRRC14B ALG5 SLAMF7 CTAGE1 SNORA22 MAEL TRPM5
LAPTM5 PSTPIP1 ZNF420 COL24A1 MDFIC GBP2 MOBP SLC3A1 H2AC12 PLIN2 PDK4 DUSP9 CCNI2 AOC3 SPRR2B KCNG2 ABCB1 HPX SNRPN H2AB1 TIGD7 CEP70 FCGR2C AKR1B15 CELA3A
SCN4B DCP2 MIRLET7B NHLH1 AGXT MIR3911 S1PR4 SNORD36C FFAR2 SCN4A MMP10 CHRNB2 GRM8 INE2 MIR210 ARHGAP40 A4GNT NEU4 DNAI7 SNORA77 CENPE TRANK1 RPPH1 RLN2 DRD4
CRYBB3 ARTN H3C1 C11orf21 PRSS35 PTGDS PDZK1 NICN1 C5orf52 GRM1 ZNF876P ZNF681 C4BPA RPLP0P2 TRIM6-TRIM34 SERPINI1 OR56B4 ZNF778 ENPEP LRRIQ1 REN KIF5A STRA6 ZNF521 PHACTR3
CCDC88A TNFAIP6 ADAM19 MASP1 APOL3 TRPC1 ABLIM2 GAL3ST2 CES3 ZBTB32 MGAT4A ZNF469 KCNH4 NTRK2 NPPA SNORD45A GNMT AMELX TNFRSF1B CST6 ZNF696 NEU3 DKKL1 MANEA LGR5
LY96 ERCC5 ENPP2 VWA5B2 LHX3 SLC5A10 FAM90A1 TTLL10 SCOC MAPK8IP2 MIR26B TFRC FAM151B FXYD2 SPP1 FYTTD1 UGT1A3 RGS5 EPHA4 TIMM8B ASGR2 MIR141 EPCIP FAM177B TUB
STOX2 TMEM221 ZNF302 HUS1B UNC5A STC2 FBXO17 GPM6B FSD1L SNORA12 GRIK5 SNX20 BMI1 ADCY4 CSRP2 WIPF1 CD79A TBX4 SNORA23 PHGR1 SULT1B1 ZNF184 PRR5L C1GALT1C1 KCNJ4
CNGA1 STX11 G2E3 ABTB3 AXL CAPZA2 SHC4 RSPH4A HSP90AB4P TAC3 SNORA55 GPR137C CELF6 KCNMA1 GNAO1 PLEKHN1 KLHL4 IGSF5 CLLU1 PPIP5K2 NUDT12 ARHGAP30 SNORA6 SSPOP DLL1
